Sodium Salicylate_H4
Homo sapiens, Harmonizome dataset Tahoe Therapeutics Tahoe 100M Perturbation Atlas

Sodium Salicylate perturbation in H4 cell line (Tahoe Therapeutics)

Set type: drug perturbation
Association: gene-drug perturbation associations by differential expression of gene following drug perturbation
Measurement: gene expression by RNA-seq

Increased expression (100):
IGFBP3, KYNU, ZC3HAV1, ZCCHC7, EXT1, TRA2A, MORF4L2, GOLGB1, VCL, FLNA, ABL2, SEC31A, ZSWIM6, SQSTM1, SLC7A11, USP36, LOC112694756, IGFBP5, NAV2, MON2, RABGEF1, CALU, UBAP2, ARIH1, TTC3,
PPP1R15A, HDLBP, EIF2AK3, GPATCH2L, GNPDA1, PDLIM5, SEC24D, XKR6, COPB1, SMAD3, RAPGEF6, HDAC9, MBNL1, VMP1, BACE2, BRD2, RAB1A, IFIT2, MACF1, MAP3K13, MCL1, FNIP1, NUP98, METTL15, APLP2,
SRP54, WNK1, COL5A1, GRB10, EIF1, USP8, CCDC138, P4HB, NLGN1, HUWE1, BZW2, SP100, GFPT2, CARS1, SUCO, NSD2, RABGAP1, EEF2, ASCC3, HERC4, NBEAL1, BNIP3L, CLTC, LIMS1, PITPNC1,
AKAP9, VPS53, LTN1, GDF15, PICALM, SEC61A1, FAM219A, EIF3H, PDIA5, YARS1, TNKS, DSCAM, ZNF638, PIK3C2A, INTS6, TBC1D15, HNRNPC, SCFD2, NEDD4L, GLS2, C6orf62, CDPF1, HOMER1, CDK13, OR51B5

Decreased expression (100):
- TMSB10 (thymosin beta 10)
- HSPA5 (heat shock protein family A (Hsp70) member 5)
- GAPDH (glyceraldehyde-3-phosphate dehydrogenase)
- ERO1A (endoplasmic reticulum oxidoreductase 1 alpha)
- AHNAK (AHNAK nucleoprotein)
- MT2A (metallothionein 2A)
- RPS6 (ribosomal protein S6)
- FNDC3B (fibronectin type III domain containing 3B)
- PTMA (prothymosin alpha)
- CADM1 (cell adhesion molecule 1)
- RPL35A (ribosomal protein L35a)
- TPT1 (tumor protein, translationally-controlled 1)
- PGK1 (phosphoglycerate kinase 1)
- PDIA3 (protein disulfide isomerase family A member 3)
- FN1 (fibronectin 1)
- HSP90B1 (heat shock protein 90 beta family member 1)
- FAM13A (family with sequence similarity 13 member A)
- VIM (vimentin)
- GARS1 (glycyl-tRNA synthetase 1)
- ENO1 (enolase 1)
- RPL9 (ribosomal protein L9)
- KCNMA1 (potassium calcium-activated channel subfamily M alpha 1)
- PDIA4 (protein disulfide isomerase family A member 4)
- PLOD2 (procollagen-lysine,2-oxoglutarate 5-dioxygenase 2)
- ZFR (zinc finger RNA binding protein)
- CALR (calreticulin)
- LDHA (lactate dehydrogenase A)
- CLMP (CXADR like cell adhesion molecule)
- NAMPT (nicotinamide phosphoribosyltransferase)
- JARID2 (jumonji and AT-rich interaction domain containing 2)
- RPS8 (ribosomal protein S8)
- UGCG (UDP-glucose ceramide glucosyltransferase)
- YWHAZ (tyrosine 3-monooxygenase/tryptophan 5-monooxygenase activation protein zeta)
- USP3 (ubiquitin specific peptidase 3)
- QKI (QKI, KH domain containing RNA binding)
- TXNRD1 (thioredoxin reductase 1)
- NALF1 (NALCN channel auxiliary factor 1)
- RPS24 (ribosomal protein S24)
- RPS23 (ribosomal protein S23)
- PTK2 (protein tyrosine kinase 2)
- HIF1A (hypoxia inducible factor 1 subunit alpha)
- DLG1 (discs large MAGUK scaffold protein 1)
- RPS12 (ribosomal protein S12)
- RTN4 (reticulon 4)
- FTL (ferritin light chain)
- AKT3 (AKT serine/threonine kinase 3)
- PTPN12 (protein tyrosine phosphatase non-receptor type 12)
- S100A10 (S100 calcium binding protein A10)
- AGAP1 (ArfGAP with GTPase domain, ankyrin repeat and PH domain 1)
- CANX (calnexin)
- RBPJ (recombination signal binding protein for immunoglobulin kappa J region)
- NPEPPS (aminopeptidase puromycin sensitive)
- RLF (RLF zinc finger)
- HSP90AA1 (heat shock protein 90 alpha family class A member 1)
- RPL34 (ribosomal protein L34)
- INSIG2 (insulin induced gene 2)
- CCND2 (cyclin D2)
- PDE8A (phosphodiesterase 8A)
- RPL31 (ribosomal protein L31)
- ITGA2 (integrin subunit alpha 2)
- GPC6 (glypican 6)
- PKM (pyruvate kinase M1/2)
- RPL23 (ribosomal protein L23)
- PTGS2 (prostaglandin-endoperoxide synthase 2)
- COXFA4 (cytochrome c oxidase associated subunit FA4)
- FAM162A (family with sequence similarity 162 member A)
- BRWD3 (bromodomain and WD repeat domain containing 3)
- FOSL1 (FOS like 1, AP-1 transcription factor subunit)
- ABCA1 (ATP binding cassette subfamily A member 1)
- TRIO (trio Rho guanine nucleotide exchange factor)
- MXI1 (MAX interactor 1, dimerization protein)
- TIMP1 (TIMP metallopeptidase inhibitor 1)
- LAMC1 (laminin subunit gamma 1)
- MAP3K2 (mitogen-activated protein kinase kinase kinase 2)
- GLIS3 (GLIS family zinc finger 3)
- RPL12 (ribosomal protein L12)
- MYL12A (myosin light chain 12A)
- RHEB (Ras homolog, mTORC1 binding)
- USP24 (ubiquitin specific peptidase 24)
- PARP8 (poly(ADP-ribose) polymerase family member 8)
- PALS2 (protein associated with LIN7 2, MAGUK p55 family member)
- PLAUR (plasminogen activator, urokinase receptor)
- RPS25 (ribosomal protein S25)
- CLEC1B (C-type lectin domain family 1 member B)
- NFE2L2 (NFE2 like bZIP transcription factor 2)
- PTGES3 (prostaglandin E synthase 3)
- RAI1 (retinoic acid induced 1)
- SSR1 (signal sequence receptor subunit 1)
- RPL19 (ribosomal protein L19)
- TMEM123 (transmembrane protein 123)
- PTX3 (pentraxin 3)
- TIMP3 (TIMP metallopeptidase inhibitor 3)
- RPS17 (ribosomal protein S17)
- COL7A1 (collagen type VII alpha 1 chain)
- DNAJC6 (DnaJ heat shock protein family (Hsp40) member C6)
- LGALS1 (galectin 1)
- UBA6 (ubiquitin like modifier activating enzyme 6)
- MIMS1 (mitochondrial inner membrane structural 1)
- HMGN2 (high mobility group nucleosomal binding domain 2)
- KCMF1 (potassium channel modulatory factor 1)
